Organism: Homo sapiens
Source: Enrichr library LINCS L1000 Chem Pert
Set type: genes differentially expressed after treatment with a drug or compound
Resource: https://clue.io/

Up-regulated or higher (60):
ADCY9, DLGAP4, POGLUT2, TAPBPL, CORIN, UBE2C, ELAC2, TMEM106C, CDC20, ARHGAP19, APOE, NOX4, ARHGAP22, STIMATE, APOA1, MPP3, CBFA2T2, FLNA, GDF10, CARMIL1, UCP3, AKT1, DDB2, AP2S1, CNOT4,
NTRK2, GHR, IRS4, NR1H2, ATXN10, LDLRAP1, BAP1, HNF4G, TSPAN3, NOS3, CACNA1G, MPC2, ITIH4, PLCE1, CETN1, PSMB8, NSUN5, CDKN2D, TCP11L1, ARID4B, PARD3, CLCN7, HTR5A, PPP6R1, P4HTM,
CEP83, GNG13, LPAR2, HNRNPAB, TCP10L, AKR1B1, CRELD2, ATP2C1, ITGA4, UBQLN2

Down-regulated or lower (83):
STAT5B ZZEF1 ZNHIT3 MAU2 CDK10 CNIH1 ITGB3 OXCT1 CCL5 KAT7 BLOC1S1 ZNHIT2 ARHGAP33 CASP1 EHMT1 ATP5PB HBB ZSCAN16 CAPRIN1 BLNK PMP22 CD33 ZNF79 ATXN7L1 ISG20L2
RENBP TLE1 PIGB IFNA2 NPEPL1 PRKACA ZYX CAPNS1 KHDRBS3 CD7 ZNF787 ZNF783 HTR3A PNLIPRP2 PRKACB PRY ZSCAN12 CYP1A1 RARB CPNE6 MYL9 GNB1 CMPK1 NRTN RASA1
ESRRA ZNHIT6 PMPCA CPNE3 BCLAF1 ICAM3 NRIP1 CHRNA4 APOBEC3A NFIB CD8B DHX29 DAXX DENR NPBWR2 UBE3B FGA REEP4 BAD PRKAR1B TJP1 EPS8 NRSN2 ITGA6 NR2F6
ST3GAL6 CNTLN ATP9A HESX1 CIB2 FAM114A2 TPD52L2 NCK2

Set: CPC014 ASC 24H-BRD-K70161581-10.0
